Integrated Epigenomic Terminal Erythropoiesis GSE115684 1
Homo sapiens, Enrichr library RNAseq Automatic GEO Signatures Human

Study: GSE115684
Set type: genes differentially expressed between conditions of a GEO RNA-seq study

Up-regulated or higher (250):
KLF10, UBXN2A, TNIP2, FOXN3, KIF23, PTBP1, TOMM40L, NDC80, CUL4A, RRM2, GSKIP, FADS2, CCDC50, HBG1, ESCO2, PIK3R3, SLC37A1, TTC13, CDH6, JAK2, UBE2G1, TBC1D17, LRRC23, TBC1D25, SRGN,
MRPL41, EPDR1, DGLUCY, GOPC, RP11-435I10.4, CDIPT, PLD6, LILRA6, TYMS, YPEL2, HAUS4, ZNF195, HSPA14, INSIG1, ALG14, RTL9, PRELID1, ABCD3, CTC-451P13.1, SOCS2, EDIL3, GINS4, CATSPER2P1, YES1, CDC73,
MYT1, GTF2H2C, COQ2, AKAP19, SPRR2B, UBA2, TSHZ1, SCAND3, C9orf40, PLEK, NXT2, C1orf198, PSMD3, LYSMD2, NME7, PITHD1, TP53INP1, PPP2R5E, UHRF1, KIFC1, ZWINT, RIDA, PARPBP, POLA2, CELF3,
ATF7, TNFRSF19, PGF, TMPO, KLF1, FBXO34, CREG1, ALG10, CHUK, DNAAF2, TRPS1, CDC25C, PAGR1, PLS1, TXNDC5, CDK17, SLC6A6, HBG2, DAPK3, LRIF1, F2R, CTD-2207O23.3, FARSB, DMWD, SRSF2,
SH3BGRL2, CCNI, TSC22D2, DUSP6, LSM5, IQCB1, FOSB, B3GNT2, DUSP1, CACNA2D4, ZNF8-ERVK3-1, HCN3, TMCC2, PNMA1, CDK6, LCMT2, MAGI3, UNG, EFCAB14, ARL2BP, LDAH, PYGO2, RP11-468E2.1, CCNB1, CCDC117,
S1PR4, BTG1, STRADB, CNOT8, MTRNR2L7, ZNF800, IFIT1B, PRELID1P1, PBLD, SH3KBP1, ARF3, DDHD2, DST, HACD2, UPK1A, CCNB2, R3HDM4, TOR3A, ACKR2, CCDC121, RP11-134F2.8, AC025335.1, SLC19A2, KLC3, MAP3K11,
BCL2L12, APOBEC3B, XK, RPS12P26, RP11-203F10.6, CCDC112, PSMC1, MSL3, USP32P1, ATP6V1D, DLGAP5, SLC39A8, MCU, AGL, POMZP3, MFSD2B, RNF10, GTF2IRD2B, RPUSD1, CDK2, UBE2D2, ATP11C, SMIM10, CENPH, AMIGO3,
GLRX2, AKIRIN1, CCDC106, ZNF281, FXR2, STUB1, SPPL2A, DDI2, USP38, TMOD3, EMC8, RADX, PLCE1, BRWD3, EPOR, JUNB, PAIP1, PPP2CA, SPATA7, NFKBIL1, PYGO1, ZNF185, TRA2A, CRADD, AUH,
PARP11, IFT80, FOS, ZNF132, SLC25A12, ROR2, NCAPH, GPSM1, ITM2B, RUMY1, MCM4, ACTR3C, TOB2, IER2, C4B, MAF1, CD99L2, MBTPS2, RAB2A, VAV1, MYC, FAM117B, PPA1, IFIH1, OCEL1,
TENT4B, WASF1, LDLRAP1, OSTM1, RNGTT, ZFP36L2, CELF1, CHMP7, SERPINI1, E2F8, KMT5B, RACGAP1, EGR1, NPIPA3, SIRT3, MOSPD3, TRIM68, UBE2J1, EFCAB11, SPATC1L, BORCS6, MCUR1, RNF168, CYP1B1, BUB1

Down-regulated or lower (250):
AC004453.8, AC004813.1, AC005086.2, AC006116.22, AC008074.1, AC074141.1, AC138969.4, ACIN1, AF011889.5, AF111168.1, AGAP6, AGAP9, AGPAT4, AKAP4, AMDHD2, ANKZF1, ANOS2P, ANXA2, AP000347.4, AP000687.1, APBB3, ASNS, ASS1, AXIN1, BOLA1,
BORCS7-ASMT, CBS, CCDC122, CCDC180, CD52, CDK5RAP3, CEP250, CHAC1, CLN6, CROCC, CROCCP2, CSPG4P10, CSRNP1, CUL9, CUTC, CYB5R5, CYBC1, DBNDD2, DDIT3, DDIT4, DDX11, DDX11L2, DENND4B, DET1, DGKD,
DLG5, DMTF1, DOCK2, DOK1, DPH7, DUSP3, EEIG1, EGFL8, EHD2, EIF4EBP3, EIF4G3, EVI5L, EVPL, EZH1, FAM110B, FBN1, FBXL13, FBXO42, FBXW4, FCGR1A, FLII, FLNB, FO538757.1, FTH1P21, GALT,
GNRHR2, GOLGA2, GRHL1, GTF2IRD2, GTPBP2, HERC2P2, HERC2P3, HLA-B, HMOX1, HNRNPUL2-BSCL2, HSPA5, HTT, IL1R1, IQCE, IQCN, ITGB1P1, KCNN4, KDM5D, KLHDC8B, KLRK1, KSR1, LENG8, LILRB3, LIN37, LSS,
LTBR, LTO1, MADD, MAGEA3, MAPK8IP3, MC1R, MEGF8, MGAT3, MICAL1, MORC4, MPI, MT1M, MT2A, MUM1, MUTYH, MYO18A, MYO18B, MZF1, NAGLU, NAT9, NBPF10, NIBAN1, NPIPA1, NPIPB4, NUP85,
OBSL1, OGFOD2, OR7D2, OSBPL7, PABPN1, PARD3, PARP3, PARP6, PCDHA4, PDLIM1, PELI1, PELO, PGAM5, PHGDH, PHKA2, PI4KAP2, PILRB, PIWIL2, PKD1P6, PLEKHM1P1, POLN, POLR1HASP, PPP2R5B, PPT2-EGFL8, PREX1,
PRNP, PRORP, PRPSAP1, PTCD1, PTGES3L-AARSD1, RAB11FIP1P1, RAB24, RABL2B, RAVER2, RBM6, RDH16, RIPOR3, RNF169, RNF185, RP1-130H16.18, RP11-1212A22.1, RP11-1212A22.4, RP11-206L10.2, RP11-212D19.4, RP11-231C14.4, RP11-252A24.2, RP11-274B21.3, RP11-340I6.6, RP11-514P8.6, RP11-529K1.3,
RP11-793H13.10, RP11-949J7.8, RP4-706A16.3, RP5-1022E24.6, RP5-937E21.8, RPL41P2, RPS3AP6, SCD, SCRIB, SDHAP2, SERPINE2, SETD5, SIRT7, SMG1P2, SMG1P5, SNAPC4, SNTA1, SPACA6, SPATA31H1, SPDYE16, SPDYE21, SPIN2A, SPINK1, SPINK4, SPTA1,
SRGAP3, SRRM2, SS18L1, STAG3L3, SUN2, SYDE2, TAF1, TBC1D2B, TENT5A, TGIF1, TIPARP, TLN2, TMEM41A, TMEM63A, TMEM81, TMPPE, TNFRSF12A, TNFRSF9, TOE1, TOGARAM2, TOP3A, TOP3B, TRIM11, TRIM32, TUBGCP6,
UBE2F-SCLY, VEGFA, VPS13D, WASH5P, WASH6P, WASH7P, WDR5B, WDR83, WWC3, ZDHHC8, ZFTRAF1, ZHX1-C8orf76, ZNF165, ZNF213, ZNF266, ZNF280C, ZNF343, ZNF384, ZNF395, ZNF433, ZNF692, ZNF7, ZNF814, ZNF875, ZSCAN16
